H2A Chemosensitivity Ductal Adenocarcinoma GSE129182 1
Homo sapiens, Enrichr library RNAseq Automatic GEO Signatures Human

Study: GSE129182
Set type: genes differentially expressed between conditions of a GEO RNA-seq study

Up-regulated or higher (250):
NBL1 SMIM3 NBN MX2 WWC2 INSIG1 C14orf132 ZNF804A CD99L2 TGFB2 ARNT2 EDARADD RPL10 NHS DDX39A GPIHBP1 DECR1 IDI1 PLCD3 VWA1 SLIT3 IFITM3 HOMER3 ACACA GPC6
PRXL2A CCAR1 HMGB3 DBI PPP1R1B PPP1R14A S100A10 IRAK1 MEST GPRC5A ANKH STAT3 WLS LYNX1 RTL5 GPRC5C GABBR2 PHF19 ENPP1 SPARC ARMCX6 IFITM2 G6PD SASH1 EPHB6
UNC5C FDPS ROR2 DSP MEGF6 ARHGEF6 TSPYL5 DERL3 KIF4A PRDM16 MMP2 ALDH16A1 TRAPPC11 CDH2 FAM107B ZNF703 CD70 EMP2 TMSB4X CUL4B S100A4 SPCS3 SPOCK1 STAT6 KRT8
TBX2 FDFT1 COL6A1 VAMP7 SLC2A12 SEMA3A CACNA1H VMA21 SSTR5 DAB2IP SNED1 ENO1 U2AF2 PRDM8 BASP1 CAV1 EPHB4 FADS1 NCOA5 PRICKLE1 RRAGD FOXRED2 TSPAN18 SLC25A1 HMGCS1
EIF6 SLC4A11 ERG28 LPIN1 COL4A2 RET DKK1 GPR176 SREBF1 TRIB2 MYH10 FAR2 AGR2 IGFBP7 GLUL CYP51A1 SORBS1 LLGL2 SLC20A2 NUP210 TMEM97 NCR3LG1 MTSS2 STARD4 FAM43A
DHCR24 CABLES1 IGFBP4 FAAP100 OGDH LSS COL5A2 EBP VIM ATF5 SCD ACSL3 KRT19 AIMP2 GLMP TMEM47 FAM20C IDS PDE5A LDLR STMN1 NSDHL LGALS8 GAS6 RAI14
RPL39 HNF4G ACTB SSR4 ABCG2 SLC25A5 MYO18A VEGFC ATP6AP1 NONO SH3RF3 LGALS3BP MMAB C1orf198 CNN3 LAGE3 FADS2 LAMB1 UCP2 CDH1 LSR ACAT2 TSHZ3 MDFIC KIF1A
IL13RA1 INHBB SLC26A2 UBE2A ADGRG6 IFITM1 CUX2 TP53I11 CTSH SLFN11 RGPD5 MARCKS COL4A1 DYNC2I2 MSMO1 ALPG FZD2 THOC6 KCNQ5 YBX2 MBNL2 TAF9B ISYNA1 EDIL3 CAMK1D
KRT18 PPM1H TNS3 ITGB4 FAAH FAT1 TESMIN WNT5B SQLE SREBF2 PDLIM1 H2AZ1 WNT9A ELOVL5 LIPA CDS1 ALCAM PCDH7 PLEKHA7 TLN2 IDH1 LY6E NME4 MT-CO3 COL1A1
TNC MEPCE C6orf132 NNT LPCAT3 HOXC12 SLC35A4 DCTD BSCL2 MCTS1 MVK CNDP2 CFAP97 ABLIM1 NHERF2 CPPED1 NKX6-2 MGST1 FASN SPSB1 TANC2 DHCR7 PADI2 MAP3K14 DPYSL3

Down-regulated or lower (250):
STEAP3, COL22A1, EIF4A2, TXNRD1, ITPR1, TNK2, CLIP2, GNL3, SDC4, MAP3K10, PEG10, DNM1, ITGA5, F2RL1, TRNP1, RNF157, PAPSS2, CCNYL1, RAB7A, SUPT7L, CD9, NRBP1, IER3, ADCY7, RBPMS,
NXPE3, OTUB2, CCT4, HIVEP3, SVIP, CTSV, LTBP1, RGL1, CRTAP, LAMB2, TBKBP1, PCBP4, HSPA1B, FOXL1, RAP1GAP2, SFRP1, S100A16, CD55, ST3GAL5, GLB1, PRSS3, AFG3L2, ZNF516, LRP1, TMEM132A,
PALM2AKAP2, CAD, MYL12A, MGAT5, MKRN2, PPP2R2C, CACNB3, RAB11FIP5, MAPRE3, RPL32, PARM1, ST3GAL1, UNC119, CYGB, ID1, HACD3, HAS3, GFPT2, PCYOX1, CELSR1, CRELD1, ALAS1, ARIH2, GCLC, DUSP5,
CDCP1, CXCL5, GPAT3, ZNF185, PLAU, DNMT3A, IP6K2, LRFN1, XYLT2, RYK, STIMATE, SLC9A7, TMEM44, AKAP12, ANGPTL4, TIMMDC1, SEMA4B, HTR7, SNX21, CACNG7, ITGB5, CMTM7, MAP2K1, FBXO41, RPN1,
ARRDC3, NFKBIZ, TFAP2C, NBEAL2, UBASH3B, PLIN2, CLCN2, ADAM17, NDRG1, TMA7, HYAL2, SRXN1, TMEM158, EHBP1L1, FBXO45, NUMBL, PRKCD, IGFBP3, CXCL2, MCFD2, WASF3, PROS1, OSBPL10, MXI1, AGBL5,
CADM1, TRIM9, PDIA3, GAREM2, SLC35G2, ATP2B4, UBE2E1, PYGL, ELFN1, CTNNB1, ID3, SGK1, SUN1, ENO2, AP2M1, SOD2, NCBP2, PLXNA1, LIMD1, PSMD2, CAPN5, MPPE1, TIMP2, PLEKHG5, CBX6,
PDIA6, IRX3, ICAM1, RPL15, P4HA2, ITGA2, FHOD1, AKIRIN1, MMP1, OSGIN1, KSR1, TATDN2, MYH14, MARCHF4, SPTBN1, PLAAT3, CCL2, B2M, AFAP1L1, WDR82, HRH1, RPL24, CCDC9B, FEZ1, SQOR,
C1QTNF1, ASB4, CTSC, ATP1B3, CNBP, HIGD1A, NTNG2, ABCC3, COXFA4L3, TMEM43, TRPA1, ADRA1B, COPB2, GNAI2, RAB12, RAB31, LCN2, DDR1, LRP4, EAF1, THUMPD3, ID2, CXCL1, PTPRU, TCEA3,
CSF3, BMP6, COL13A1, ARF4, EFR3B, SLC45A1, LTBP3, HES2, PITPNC1, MEMO1, JADE3, FAM114A1, SHOX2, YEATS2, CYTH4, SLC2A1, FYCO1, MCAM, SEMA4F, PHLDA3, MAP7, B3GNT5, EDEM1, ST6GAL1, PARD6G,
JAM3, ETV4, MYO1E, ZC3H12A, SPECC1L-ADORA2A, CHMP1B, OXSR1, ADCY3, APBB1, LPCAT4, GTF3C2, CCND1, PPM1G, FKBP1B, THBD, SEC14L2, CASTOR1, TMOD3, AK4, AMPD3, PTX3, KIF7, MELTF, TNIK, CES1
